Docetaxel_A-427
Homo sapiens, Harmonizome dataset Tahoe Therapeutics Tahoe 100M Perturbation Atlas

Docetaxel perturbation in A-427 cell line (Tahoe Therapeutics)

Set type: drug perturbation
Association: gene-drug perturbation associations by differential expression of gene following drug perturbation
Measurement: gene expression by RNA-seq

Increased expression (100):
- SEMA3A (semaphorin 3A)
- SERPINB2 (serpin family B member 2)
- AREG (amphiregulin)
- DST (dystonin)
- RACK1 (receptor for activated C kinase 1)
- HNRNPA2B1 (heterogeneous nuclear ribonucleoprotein A2/B1)
- PDE4D (phosphodiesterase 4D)
- HSP90AB1 (heat shock protein 90 alpha family class B member 1)
- TPI1 (triosephosphate isomerase 1)
- HSP90AA1 (heat shock protein 90 alpha family class A member 1)
- NLGN1 (neuroligin 1)
- DDX5 (DEAD-box helicase 5)
- BIRC3 (baculoviral IAP repeat containing 3)
- ANXA1 (annexin A1)
- EEF2 (eukaryotic translation elongation factor 2)
- DCBLD2 (discoidin, CUB and LCCL domain containing 2)
- ERBB4 (erb-b2 receptor tyrosine kinase 4)
- HSPA8 (heat shock protein family A (Hsp70) member 8)
- LDHA (lactate dehydrogenase A)
- OLR1 (oxidized low density lipoprotein receptor 1)
- RPS12 (ribosomal protein S12)
- STARD4 (StAR related lipid transfer domain containing 4)
- RAB7A (RAB7A, member RAS oncogene family)
- LMO7 (LIM domain 7)
- TPM3 (tropomyosin 3)
- ITGB1 (integrin subunit beta 1)
- SFPQ (splicing factor proline and glutamine rich)
- CALM2 (calmodulin 2)
- HNRNPA1 (heterogeneous nuclear ribonucleoprotein A1)
- TFPI (tissue factor pathway inhibitor)
- DPYD (dihydropyrimidine dehydrogenase)
- RASAL2 (RAS protein activator like 2)
- MARCHF4 (membrane associated ring-CH-type finger 4)
- CELF2 (CUGBP Elav-like family member 2)
- CLDN1 (claudin 1)
- BNIP3L (BCL2 interacting protein 3 like)
- DTNA (dystrobrevin alpha)
- PCDH7 (protocadherin 7)
- CALR (calreticulin)
- YAP1 (Yes1 associated transcriptional regulator)
- RPS2 (ribosomal protein S2)
- AFF4 (ALF transcription elongation factor 4)
- CSNK1A1 (casein kinase 1 alpha 1)
- ADIPOR2 (adiponectin receptor 2)
- ENO1 (enolase 1)
- RPS3 (ribosomal protein S3)
- ZSWIM6 (zinc finger SWIM-type containing 6)
- CCN2 (cellular communication network factor 2)
- NAP1L1 (nucleosome assembly protein 1 like 1)
- TMBIM6 (transmembrane BAX inhibitor motif containing 6)
- HIVEP2 (HIVEP zinc finger 2)
- ZNF804A (zinc finger protein 804A)
- HUWE1 (HECT, UBA and WWE domain containing E3 ubiquitin protein ligase 1)
- ITGA2 (integrin subunit alpha 2)
- TUBB4B (tubulin beta 4B class IVb)
- SKP1 (S-phase kinase associated protein 1)
- TRIO (trio Rho guanine nucleotide exchange factor)
- NIPBL (NIPBL cohesin loading factor)
- ANKS1B (ankyrin repeat and sterile alpha motif domain containing 1B)
- ERBIN (erbb2 interacting protein)
- TXNRD1 (thioredoxin reductase 1)
- LRBA (LPS responsive beige-like anchor protein)
- TEAD1 (TEA domain transcription factor 1)
- PDGFC (platelet derived growth factor C)
- MYPN (myopalladin)
- YBX3 (Y-box binding protein 3)
- RPS4X (ribosomal protein S4 X-linked)
- LPP (LIM domain containing preferred translocation partner in lipoma)
- HMGA2 (high mobility group AT-hook 2)
- YBX1 (Y-box binding protein 1)
- MACF1 (microtubule actin crosslinking factor 1)
- DOCK1 (dedicator of cytokinesis 1)
- GJA1 (gap junction protein alpha 1)
- CCNL1 (cyclin L1)
- EXOC6B (exocyst complex component 6B)
- DNAJC5 (DnaJ heat shock protein family (Hsp40) member C5)
- TM4SF1 (transmembrane 4 L six family member 1)
- RIMS2 (regulating synaptic membrane exocytosis 2)
- UHMK1 (U2AF homology motif kinase 1)
- GABARAPL1 (GABA type A receptor associated protein like 1)
- HNRNPU (heterogeneous nuclear ribonucleoprotein U)
- PPP6R3 (protein phosphatase 6 regulatory subunit 3)
- CLTC (clathrin heavy chain)
- PSMD2 (proteasome 26S subunit ubiquitin receptor, non-ATPase 2)
- MTAP (methylthioadenosine phosphorylase)
- RPL26 (ribosomal protein L26)
- CCSER1 (coiled-coil serine rich protein 1)
- SEC62 (SEC62 preprotein translocation factor)
- TJP1 (tight junction protein 1)
- RRM2 (ribonucleotide reductase regulatory subunit M2)
- CCT6A (chaperonin containing TCP1 subunit 6A)
- RTN4 (reticulon 4)
- PLK2 (polo like kinase 2)
- UAP1 (UDP-N-acetylglucosamine pyrophosphorylase 1)
- KDM5A (lysine demethylase 5A)
- VDAC1 (voltage dependent anion channel 1)
- PRDX1 (peroxiredoxin 1)
- PRR16 (proline rich 16)
- SF3B1 (splicing factor 3b subunit 1)
- DYNC1H1 (dynein cytoplasmic 1 heavy chain 1)

Decreased expression (100):
- GAPDH (glyceraldehyde-3-phosphate dehydrogenase)
- VIM (vimentin)
- PTMA (prothymosin alpha)
- RPS6 (ribosomal protein S6)
- SLC2A3 (solute carrier family 2 member 3)
- ATP5F1B (ATP synthase F1 subunit beta)
- MMP12 (matrix metallopeptidase 12)
- HSPB1 (heat shock protein family B (small) member 1)
- VMP1 (vacuole membrane protein 1)
- TMSB10 (thymosin beta 10)
- HMGA1 (high mobility group AT-hook 1)
- RPS16 (ribosomal protein S16)
- DKK1 (dickkopf Wnt signaling pathway inhibitor 1)
- TAS2R14 (taste 2 receptor member 14)
- POLR2A (RNA polymerase II subunit A)
- CPOX (coproporphyrinogen oxidase)
- S100A6 (S100 calcium binding protein A6)
- RPS19 (ribosomal protein S19)
- SETD5 (SET domain containing 5)
- RPL38 (ribosomal protein L38)
- RPS23 (ribosomal protein S23)
- RPL28 (ribosomal protein L28)
- RPS21 (ribosomal protein S21)
- PTMS (parathymosin)
- RPLP1 (ribosomal protein lateral stalk subunit P1)
- KPNB1 (karyopherin subunit beta 1)
- RPLP2 (ribosomal protein lateral stalk subunit P2)
- RPS27 (ribosomal protein S27)
- NHSL1 (NHS like 1)
- CXADR (CXADR cell adhesion molecule)
- CNRIP1 (cannabinoid receptor interacting protein 1)
- RPS29 (ribosomal protein S29)
- MTHFD2 (methylenetetrahydrofolate dehydrogenase (NADP+ dependent) 2, methenyltetrahydrofolate cyclohydrolase)
- TAF15 (TATA-box binding protein associated factor 15)
- RPS15 (ribosomal protein S15)
- SLC38A1 (solute carrier family 38 member 1)
- PHLDA1 (pleckstrin homology like domain family A member 1)
- S100A10 (S100 calcium binding protein A10)
- RPL36 (ribosomal protein L36)
- MAP1LC3B (microtubule associated protein 1 light chain 3 beta)
- SESN2 (sestrin 2)
- USP34 (ubiquitin specific peptidase 34)
- RPL8 (ribosomal protein L8)
- GARS1 (glycyl-tRNA synthetase 1)
- KDM2A (lysine demethylase 2A)
- ERRFI1 (ERBB receptor feedback inhibitor 1)
- STAU1 (staufen double-stranded RNA binding protein 1)
- THOC1 (THO complex subunit 1)
- ROBO2 (roundabout guidance receptor 2)
- KDM3A (lysine demethylase 3A)
- NDUFV2 (NADH:ubiquinone oxidoreductase core subunit V2)
- RPL36A (ribosomal protein L36a)
- RPS24 (ribosomal protein S24)
- PCNP (PEST proteolytic signal containing nuclear protein)
- TRMT112 (tRNA methyltransferase activator subunit 11-2)
- SYT1 (synaptotagmin 1)
- FBXL20 (F-box and leucine rich repeat protein 20)
- SMURF2 (SMAD specific E3 ubiquitin protein ligase 2)
- CBFA2T2 (CBFA2/RUNX1 partner transcriptional co-repressor 2)
- RPS25 (ribosomal protein S25)
- RPRD2 (regulation of nuclear pre-mRNA domain containing 2)
- JMJD1C (jumonji domain containing 1C)
- FAU (FAU ubiquitin like and ribosomal protein S30 fusion)
- H1-0 (H1.0 linker histone)
- VASP (vasodilator stimulated phosphoprotein)
- KRR1 (KRR1 small subunit processome component)
- DIP2B (DIP2 acetate--CoA ligase B (putative))
- TMEM123 (transmembrane protein 123)
- ZFP64 (ZFP64 zinc finger protein)
- PARK7 (Parkinsonism associated deglycase)
- PFN1 (profilin 1)
- RPL32 (ribosomal protein L32)
- PTGES3 (prostaglandin E synthase 3)
- AP2B1 (adaptor related protein complex 2 subunit beta 1)
- TNPO1 (transportin 1)
- SPTSSA (serine palmitoyltransferase small subunit A)
- PPDPF (pancreatic progenitor cell differentiation and proliferation factor)
- SMARCC1 (SWI/SNF related BAF chromatin remodeling complex subunit C1)
- HP1BP3 (heterochromatin protein 1 binding protein 3)
- NUCKS1 (nuclear casein kinase and cyclin dependent kinase substrate 1)
- PRR11 (proline rich 11)
- HMGB1 (high mobility group box 1)
- KLHL24 (kelch like family member 24)
- MAP3K14 (mitogen-activated protein kinase kinase kinase 14)
- ZFR (zinc finger RNA binding protein)
- NPEPPS (aminopeptidase puromycin sensitive)
- DLGAP1 (DLG associated protein 1)
- ASH1L (ASH1 like histone lysine methyltransferase)
- EIF4B (eukaryotic translation initiation factor 4B)
- RPL21 (ribosomal protein L21)
- SCAF11 (SR-related CTD associated factor 11)
- MON2 (MON2 regulator of endosome-to-Golgi trafficking)
- RBM25 (RNA binding motif protein 25)
- RPL34 (ribosomal protein L34)
- LRRTM4 (leucine rich repeat transmembrane neuronal 4)
- BCAS3 (BCAS3 microtubule associated cell migration factor)
- EIF1 (eukaryotic translation initiation factor 1)
- ARID2 (AT-rich interaction domain 2)
- RSF1 (remodeling and spacing factor 1)
- PARD6B (par-6 family cell polarity regulator beta)
